Organism: Homo sapiens
Source: Enrichr library LINCS L1000 CRISPR KO Consensus Sigs
Set type: genes differentially expressed after knockdown, knockout, mutation or overexpression of the named gene
Resource: https://maayanlab.cloud/sigcom-lincs/#/Download

Up-regulated or higher (245):
ABAT, ABCA8, ABCC1, ABHD3, ACAN, ACVR1, ADAMTS1, ADGRF5, ADGRG6, AGR2, AHR, AK1, AKR1C1, AKR1C2, AKR1C3, AMIGO2, ANK3, ANXA4, AOPEP, AP1G2, APOB, APOH, ASL, ASPN, ASS1,
ATF3, ATP5MC3, ATP9A, BAD, BCAM, BCL7B, BTG2, BTG3, C4BPA, CADM1, CCL2, CCN1, CCP110, CDC42, CDS2, CFB, CHAC1, CHN2, CILP, CLDN3, CLTA, CNIH4, COBLL1, COL10A1, COL11A1,
COL14A1, COL16A1, COL4A5, COL9A2, COL9A3, COMP, COXFA4, CPB1, CRABP1, CRIP1, CRTAC1, CSRP1, CTSA, CTSH, CTSL, CTSZ, CXADR, CXCL14, CYBRD1, CYP4B1, DCLK1, DCN, DEGS1, DLC1, DLX2,
DNAJC12, DSTN, EFNA1, EIF5B, ELF4, EPCAM, EPHX1, EPS8, ETFB, EVI2A, EXT1, FABP1, FAM114A1, FAM13A, FAP, FBLN1, FBLN2, FBLN5, FILIP1L, FKBP1B, FLRT3, FN1, FOLR1, FOSB, GDE1,
GLS, GLS2, GNAS, GNG11, GORASP2, GOT1, GPNMB, GUCY1A1, GULP1, HERPUD1, HLA-DQA1, HMOX1, HOXD1, HPGD, HSD17B2, HSPA1A, IFI44L, IFI6, IGF1, IL1R1, INAVA, INHBA, INPP5A, IP6K2, IRF7,
ISG15, ISLR, ITGAV, ITGBL1, JCHAIN, KCNS3, KRT18, KRT20, KRT7, KRT8, LAMP5, LAPTM4B, LDOC1, LHFPL2, LIMCH1, LIMS1, LPAR6, LRRC15, LRRFIP1, LUM, LY6E, LY96, MAF, MAOA, MFAP2,
MFAP5, MGP, MMP11, MMP7, MT1E, MT1F, MT1M, MX1, MXD4, MXRA5, MYO6, NEDD9, NEU1, NINJ2, NIT1, NKX2-1, NNMT, NUPR1, NVL, NXN, ORMDL2, PCNA, PDE1A, PDGFRA, PDGFRL,
PEG10, PFDN4, PHTF2, PLA2G2A, PLAAT3, PLEKHA5, PLEKHM1, PLK2, PLPP1, PLS3, PMEPA1, PMM2, PON2, PON3, PRAME, PRKCZ, PRSS3, PRSS8, PVALB, PXDC1, QPRT, RABAC1, REEP5, RGS1, RGS16,
RGS2, RGS3, RIPK4, RNASE1, RNF128, RPS27L, SAMSN1, SC5D, SCG5, SEMA3C, SEPHS2, SERPINF1, SFRP4, SFXN3, SGCE, SLC20A1, SLC7A8, SLCO3A1, SLIT2, SMAD7, SNAI2, SNRPB, SOWAHC, SPINK1, ST18,
ST3GAL5, SULT1A1, SULT1A2, TFPI2, TGFBI, THBS2, TIMM8B, TIMP3, TM4SF1, TMBIM1, TOX3, TRIB3, TXNDC9, UCHL1, VAMP8, VDR, ZBTB10, ZFP36L1, ZG16, ZNF410

Down-regulated or lower (246):
SLC1A3, IRS2, CELSR2, MMP10, CYP7A1, ALDH5A1, KIF21B, APOBEC3A, CDC20, CFD, LCN2, UGCG, ALAS2, PDE4B, KRT6B, KRT15, ADM, SIAH2, MYB, RPL14, FBXL5, NMD3, PTHLH, AHSP, TUBGCP4,
COG7, SATB2, SERPINB3, CLIP1, ASCL1, LIG1, PSIP1, CCNA2, ADAM28, ELANE, PKP1, NEK4, IL15, CXCL1, TMPRSS11E, SRSF1, FMO2, MUC5AC, SPRR2B, PTBP3, S100A9, NCK1, NNT, SLC6A8, RIDA,
ZNF185, QRSL1, TTN, LYPD3, S100A12, CLCN3, SERPINB1, NKG7, ANP32E, TRIB2, TDP1, SUB1, RBM8A, CA2, MPO, DSG3, ABHD17B, CD8A, KRT13, SPINK5, KRT6A, LDB2, LCP2, CAPN6, RPS5,
NUDT21, KRT16, RNASE2, CRNN, TXNIP, NUSAP1, CA12, DGKZ, ELP1, SEC14L1, CREG1, TMEM38B, PRF1, HBD, CALML3, CHEK1, RPIA, CA9, KANK1, RBM38, STOM, R3HDM2, RRAGD, DLGAP5, PEX6,
MYBL1, GLUL, DUS4L, CLDND1, IL1RN, FABP7, ASPM, IVL, PLPP3, PSMB9, SERPINB4, SEPHS1, CRCT1, DLD, XPO1, MAP7, ENOPH1, RASGRP1, CEACAM5, KRT14, CST7, SLC39A6, MUC5B, OARD1, SET,
S100A7, MMP12, PRKAR2B, ABHD10, TFF1, KLK13, AHCYL1, TNC, XPO7, VSNL1, STC1, CELSR1, SERPINB2, MSMB, ECPAS, SRR, NPY1R, UBA5, IGFBP4, TCN1, SAV1, CSTA, IMPDH2, TSPAN13, MNAT1,
GOLPH3L, POLR3G, AKAP12, GZMA, CRABP2, IVNS1ABP, G3BP1, S100A8, ABLIM1, BEX1, GPATCH8, FCN1, FAM3C, BBOX1, TARBP1, STK10, SCEL, RARRES1, KCTD3, CHD7, PODXL, E2F2, ADAM19, SPRR1B, ENO2,
CDK14, SPRR3, COG5, CENPE, LY6D, EFHD2, ZNF106, S100P, CLCA2, FBXL4, ALDH1A3, LTF, ACYP1, NES, IPO5, SPRR1A, PTPRG, SORD, KLHL2, IDO1, GZMH, TRIP6, WDHD1, TBC1D31, PFKFB3,
HNRNPH3, CLDN10, GYPC, TLK2, TRIM58, KLK11, PDZK1, MIS18A, AZU1, PIP4K2B, SLC25A37, RHCG, PHLDA1, SLC4A1, MEIS2, SLC6A14, POLE2, NTS, PPBP, TMPRSS11D, CNOT4, PTPRZ1, GABRP, EIF4B, TRAP1,
RALBP1, WNT5A, PBX1, HMGB2, CXCL5, SLC15A2, EMX2, SPRY2, PI3, FXYD3, ARHGEF6, TMA16, EPB42, NPR3, KRR1, KIF18A, GSTA4, KIF15, ASXL2, PLEK, PITPNC1

Gene set: C17ORF75
